Organism: Homo sapiens
Source: Enrichr library LINCS L1000 Chem Pert
Set type: genes differentially expressed after treatment with a drug or compound
Resource: https://clue.io/

Up-regulated or higher (15):
- ATP1B1 (ATPase Na+/K+ transporting subunit beta 1)
- BCAT2 (branched chain amino acid transaminase 2)
- CERK (ceramide kinase)
- CHAC1 (ChaC glutathione specific gamma-glutamylcyclotransferase 1)
- DDX31 (DEAD-box helicase 31)
- HTR3A (5-hydroxytryptamine receptor 3A)
- IGHM (immunoglobulin heavy constant mu)
- IPO9 (importin 9)
- ITGB4 (integrin subunit beta 4)
- NCAPD2 (non-SMC condensin I complex subunit D2)
- PRDM16 (PR/SET domain 16)
- REEP4 (receptor accessory protein 4)
- UBR7 (ubiquitin protein ligase E3 component n-recognin 7)
- WASHC3 (WASH complex subunit 3)
- YME1L1 (YME1 like 1 ATPase)

Down-regulated or lower (1):
CHRNB1

Gene set: CPC009 PC3 6H-celecoxib-10.0
